Set: Interleukin-6_mouse_macrophage_GSE411_ligand:232
Species: Mus musculus
Database: Enrichr library Ligand Perturbations from GEO
Study: GSE411
Set type: genes differentially expressed after treatment with a ligand
Resource: http://www.ncbi.nlm.nih.gov/geo/

Up-regulated or higher (275):
Ciao2a, Junb, Krtcap2, Atox1, Dynll1, Txnrd1, Psmb3, Slc35b1, Flot1, Sec61a1, Gnai3, Gm10845, Myh9, Sec61b, Pgam1, Uqcr11, Slc39a1, Manf, Get3, Cd63, Ppp4c, Atp5if1, Rac1, Ap1s1, App,
Rps17, Sec11a, Psma6, Nans, Tmod3, Plk3, Tnfrsf1a, Rps3a1, Cd24a, Rhog, Ifi27, Ap2a2, Sf3b6, Hif1a, Nop10, Rpl27a-ps4, Ggta1, Psmb10, Atp6v0b, Elob, Cebpb, Rpl41, Gsk3a, Tapbp, Ctnnb1,
Igf2bp2, Sdhd, Fxyd5, Id2, Psma2, Plxnb2, Tnfaip8, Ndufb6, Rps23, Tpi1, Itgam, Rpl37, Mt2, Pomp, Socs3, Fdps, Adam15, Il4ra, Gbp2, S100a6, Morf4l1, Clic1, Rnf149, Chd4, Psmb2,
Clec4d, Glrx, Eef1a1, Sec16a, Mrpl52, Ltb4r1, C1qc, Sirpa, Ap2m1, Arpc3, Muc1, Rps26, Mrc1, Msn, Laptm4a, Litaf, Rpl21, Cic, Ppp2r1a, Myd88, Slc12a7, Cox7c, Arpc4, Nsmce1, Hmox1,
Hsp90aa1, Stk40, Susd6, Atf4, Gapdh, Coa3, Cox6a1, Ifitm3, Tubb6, Ccr5, Spp1, Cript, Ccl9, Actb, Eif2s1, C1qa, Ywhaz, Polr2f, Rpl18, Irf5, Psmd4, Stat3, H2ac6, Tspan4, Tle3,
Gng5, Gdpd3, Cdkn2d, Banf1, C5ar1, Rps27rt, C9orf72, Ly6a, Ptpn1, Lilrb4a, Ctsl, Prr13, Cltc, Sdc4, Uqcrq, Rplp0, Skap2, Ccr1, Skic8, Fcgr1, S100a10, Psmb8, Lta4h, Fth1, Hk1,
Tram1, Zfp36, Atp5po, Atp13a2, Pstpip1, Gps1, Vapa, Txn1, Tgfb1, Mafb, Psmb6, Rpl10, Adam9, Erh, Gadd45g, Asns, Pdia3, Ctsc, Snx1, Midn, Pira13, Selenof, Ythdf2, Mt1, Stx7,
Rps16-ps2, Xbp1, Pabpc1, Bud31, Timm10b, Uqcrc2, Pnp, Basp1, Fermt3, Vmp1, Anxa2, Ly86, Cd53, Aamp, Slfn2, Arf1, Cstb, Rela, Gk, Apoe, Rabac1, Itgb5, Dscaml1, Fh1, Hfe,
Bcl3, Arfgap2, Ran, Gpr12, Cd72, Psmd8, Vav1, Rab7, Slc31a1, Ppp1cc, Srsf2, Rps28, Ssr3, Ly6c1, Pirb, Lrrc59, Gspt1, Tspo, Ifnar1, Plp2, Stx12, Bax, Eif2s3x, Fgl2, Hlx,
Snu13, Ier3, Ap1b1, Tuba1b, Rpsa-ps10, BC037034, Atp5mj, Osbpl11, Cd99, S100a11, Rsl24d1, Sgta, Lilrb4b, Pim1, Rnf10, Ctss, Anxa3, Fcgr2b, Ldha, Timm13, Mdfic, Ncf4, Nsf, Ndrg1, Rps2,
Gabarap, Ubb, Lgmn, C3ar1, Hsd3b7, Ldlr, Vasp, Hspa5, Atp6v0c, Id3, Dab2, C1qb, Cog6, Cap1, Tm2d2, Tgfbi, Serp1, Tmsb4x, GM19286, Clptm1l, Gnb2, Rab11fip5, Sec61g, Cdkn1a, Pdia6

Down-regulated or lower (325):
Lgals1 Hsd17b11 Lamp1 Grn Tmem160 Lyz2 Nherf1 Syngr1 Rhoa Cd93 Dock2 Tmem250 Pon2 Stx4a Cyp4v3 Cfp Gnai2 Anxa11 Atp6v1e1 Cd14 Itm2b Npy Adcy7 Ankrd13a H2-K2
Arhgef7 Nagk Adss1 Prdx1 Ckb Hmgn1 Cdc42se2 Atp6v1a Gabarapl1 Laptm5 Dctn1 Hdac5 Psmc6 Sema4d Dhrsx H2-T18 Crip1 Rbbp7 Retreg1 Zfand6 Znfx1 Eid1 Rbm3 Srrt Prkcd
Inpp5k Pgd Tle5 Rpl7 Unc93b1 Lgals9 Supt6 Bnip3l Ifi211 Aldh2 Lsp1 Mpeg1 Apbb1ip Tsc22d4 Serpinb6a Tubb3 Hexa Ik H2az1 Cd9 Tcirg1 Ybx1 Rpl19 Cd37 Gm15772
Eno1b Naxe Rab5if Acaa2 Gsn Myl12b Ifit3 Aldh9a1 Evi2a Atp6ap2 Plin2 Sun2 Prdx4 Atg2a Asah1 Gng10 Jund Arpc1b Ptms Anp32b Rasa4 Aplp2 Rpl13 Sgk1 Slc66a2
H2-T22 Lpl Irf8 H2az2 Hck Rmnd5a Pld4 Hnrnpm Ndfip1 Cpt1a Ppp1r21 Ptpro Stab1 Pdxk Rtn4 Sdhc Rasa3 Mir686 Pcyox1 Gstm1 Ftl1-ps2 Lrwd1 Apobec1 Phka2 Folr2
Ap3d1 Vps4b Dpp7 Slc6a6 Cst3 Sptssa Park7 Cebpa Rgs14 Hspa1a Ctbp1 Copa Cpne1 Npm1 Nrp1 Vamp8 Ifit2 Rps7 Abcf1 Man2b1 Yipf4 Hcls1 H2-K1 Ccr2 Serinc3
Gm10709 Capns1 Tkt Ube2r2 Stk38 Arl6ip1 Washc2 Dhrs3 Ctnna1 Adgre1 Lrp1 Dnase1l1 Akr1a1 G6pdx Plxnd1 Ccng2 Cited2 Tpt1 Hsp90ab1 Cyfip1 Tyrobp Ndufv1 Ugt1a10 Slc66a3 Inppl1
Gpi1 Anapc5 Rnase4 Tnfrsf1b Gdi1 Myadm Sesn1 Anxa6 Zfp36l2 H2-D1 Hspa1b Rps18-ps6 Colgalt1 Capn2 Rell1 B2m Pcbp2 AF251705 Emp3 Gltp Arhgap45 Ptpn6 BC005537 Actg1 Rps11
Ly9 Flii Atp6v1b2 Pdcd4 Coro1a Copb2 Ypel3 GM19491 Snrp1c-ps2 Stk10 Emp1 Pkm Creg1 Dync1h1 Ighm Lst1 AIM1 LOC100504882 Snx3 Ndufs2 Ubl3 Abcg1 S100a4 Mpp1 Rack1
Mbnl1 Tpp1 Myo1f Dstn Sat1 Wdr1 Adam8 Ifi27l2a Lgals3bp Hint1 St8sia4 Usp18 Stmn1 Cd48 Stmp1 Cd47 Glmp Tbl1xr1 Degs1 Lmo2 Eng Rpl3 Eif3k Coro1c Capg
Rsrp1 Hnrnph1 Rpl7a Lipa Rps19 St3gal5 Kcnn4 Pisd Stom Bri3 Sft2d1 Rpl5 Rragc Rnaset2a Anxa1 Tmem230 Tcf12 Csf1r Anxa4 Polr2a H2-T11-ps Ptpra Mdm2 Rpl34 Tuba1a
Sod1 Hpgd Lgals3 Rps6 Epn1 Pnpla2 Glrx3 Txnl4a Samhd1 Atp1b3 Tmem38b ADSS Selplg Rps15a Ctrb1 Cacul1 Atp5f1a Uba7 Anln Pmp22 Snx9 Cyb5a Ptpa Ctsd H2-Q7
Cyb5r4 Ahnak Mapk14 Ndufb5 Sqstm1 Lyl1 MARC2 Tmsb10 Pltp Nptn Rps27a Idh1 Wsb1 Rin2 Cxxc1 Atp5f1c Atp5c1-ps Tex261 Aco2 Saraf Clip1 Npc2 Trafd1 Leprot Anxa5
